# RABL3

Organism: Homo sapiens
Source: CM4AI KOLF21J CRISPRi Gene Perturbation Atlas, Harmonizome

Up-regulated genes (247):
ABCA10, ABCC9, ACADL, ACER1, ADH1C, ADRA1B, AHSG, APCDD1, ARL6IP4, ATL1, ATP6V1C1, BAIAP3, BDKRB2, BLNK, BRIP1, BSDC1, BTNL9, C17orf100, C1orf105, C20orf204, C2orf72, C3orf80, C6orf118, C8orf74, C9orf57,
CAMK2A, CAPN14, CAV2, CCDC170, CCDC62, CCDC83, CCL25, CES4A, CETP, CFAP43, CHD8, CHRFAM7A, CHRNG, CLCNKB, CLEC2B, CLEC5A, CNGB3, CNTFR, COQ6, CTF1, CTSF, CTSS, CXCL14, CYP2C19, DCAF12L2,
DCST1, DEFB107B, DIAPH2, DIRAS2, DLX4, DND1, DYDC1, EBI3, ECH1, EIF2S3B, ELFN2, ENY2, ERC1, ERCC5, ERVV-2, ESPNL, FADS6, FAM209A, FAM216B, FAM9B, FBLN7, FCGBP, FLACC1, FNDC9, FOLR1,
FOXA1, FSTL3, FTL, GCNT3, GDA, GDF10, GDF3, GFRA4, GLUD2, GLYCTK, GNG10, GNLY, GSC2, GSTM2, HABP4, HAO2, HAVCR1, HEY1, HGF, HMX3, HNRNPLL, IFT70B, IGIP, IL17B, IL31RA,
IL4I1, IL9R, IMP3, IMPG2, IRAG2, IRF5, ISLR, ITGAM, ITPRID1, KCNF1, KCNK9, KLHL35, KLK4, KRTAP13-4, LDHAL6A, LINC02798, LLPH, LRG1, LRIT3, LRRC38, LRRC53, LY6G5B, MAG, MARCHF3, MATCAP2,
MEIG1, MESP1, MGAT4A, MIA3, MIP, MMP12, MMP13, MRPL44, MSANTD1, MSR1, MTDH, MTPN, MYG1, NECTIN4, NEK7, NEU4, NHLH1, NIM1K, NKPD1, NMNAT3, NOS2, NPIPA2, NPIPA9, NR1I3, NRGN,
NRROS, NT5DC4, NUDT17, NYAP1, NYX, OGFRL1, OPTC, OVOL3, PABPC1L2B, PAQR7, PCDHA11, PCDHA3, PCDHB12, PCDHGA8, PEX10, PLA2G10, PLAC8, PLEKHG7, PLIN2, POTEI, PPDPF, PRDM10, PRDM7, PRELP, PRH1-TAS2R14,
PRPH2, PSD4, PSPN, PTGR3, PTGS2, PYCR2, RAMP3, REM2, RFX6, RHCE, RPS13, RSPH1, RSPO1, SAPCD1, SCIN, SCN2B, SCN3B, SDHAF3, SERPINA11, SERPINB8, SERPINE3, SERTM1, SEZ6L, SF3B1, SHISA7,
SLC10A4, SLC22A16, SLC6A16, SMU1, SPMIP1, SPMIP4, SPTBN5, SPTSSB, STKLD1, STMN4, STYXL2, TBX3, TBXA2R, TDO2, TEKT3, TENT5C, TICAM1, TIPE2, TMED5, TMEM100, TMEM132E, TMEM204, TMEM215, TMEM35A, TMEM37,
TMIGD3, TMPRSS11D, TMPRSS3, TNFRSF11B, TNFSF13, TNS3, TPTE, TSPAN15, TSPAN19, TSPAN6, TSPAN8, TTC29, TVP23A, UCP3, UNC13C, USP6, VPS52, VWA3B, WDR75, XCR1, ZFP2, ZNF541
